Mel-18_KD_GDS2724_103_human_DAOY medulloblastoma cells
Homo sapiens, Harmonizome dataset GEO Signatures of Differentially Expressed Genes for Gene Perturbations

Study: GDS2724
Link: http://www.ncbi.nlm.nih.gov/geo/query/acc.cgi?acc=GDS2724
Set type: gene perturbation
Association: gene-gene associations by differential expression of gene A following perturbation of gene B
Measurement: gene expression by microarray

Increased expression (226):
C4BPB, LOC101929517, PLA2G4D, OR3A3, MZT2B, LOC100506526, SETDB1, CXCR2, CFAP91, AVPR1A, INHBE, LOC219690, DHRS7, PODNL1, ITGB6, RELT, FGF21, LIN28A, PQBP1, TEX10, NR1H2, GDF5, CRP, CYTH4, LOC100288152,
CCL19, CHCHD2, CISD3, H2AC13, PDZRN4, LOC100131508, KCNG1, SEL1L2, HHIP, MUCL1, ARHGAP17, RPPH1, GLMN, PRR9, LOC101929268, H4C9, MEOX1, NEUROG1, DNAJB7, CCL26, ARSI, AGFG2, PAGE4, SNRNP70, GCGR,
XIAP, M1AP, KIR3DL1, IGLV1-40, P2RY6, TNIP3, TACR3, SLC6A9, MAS1L, NQO1, LOC339568, MTRR, C1QBP, CNGA4, RAD54B, HRES1, R3HDM2, IPCEF1, FOXRED1, LOC100287166, UBQLN3, SLC2A1-DT, FAM89A, CDK2, MTURN,
LDHAL6A, LOC440117, IQCF2, TAS2R5, RGL2, UCN2, SPATA13, EVI2B, NKAPL, LOC101929413, PCDHAC2, NXPH1, PHOX2B, LINC00700, REXO6P, OR1E1, SLC12A4, ITGA5, REDIC1, PDCD1LG2, EDA2R, LOC285593, PTHLH, MUTYH, ATXN1L,
AGA, TFEC, SEPTIN1, RPS13, TFIP11, SLC7A11, ZNF355P, YTHDC1, PCBD2, CHMP7, KCNN3, STGC3, TM4SF20, SOD2, MMP15, UGT2A3, F2, KIF21B, LINC00996, B4GALNT2, OTOGL, ARR3, ZSWIM4, PTPRG-AS1, BRD3,
LMCD1, MEX3B, CES1P1, IMPA2, PPP1R14D, PIM2, IL21R-AS1, AFF2, API5, RIN2, MRPL21, SERPINE1, NDUFV2-AS1, CPA4, SCGB1D1, STX19, CCNQ, NLRC3, FLNA, RUNX2, TENM2, SMARCD1, CPSF4, C3AR1, TCERG1,
FLT3LG, TPSD1, MYCBPAP, FSHB, TMEM71, MKNK1-AS1, GPR3, PEX2, BCAN, LOC339593, LOC100288123, LMX1A, PYY2, INO80C, CARMN, NUDT18, GNAO1, EML2, CAMSAP1, ASXL2, DCTN1, SLF2, HTR1E, CCDC167, KRT14,
ATP11A-AS1, LOC100506558, LOC57399, FUT5, LINC01234, TRIML2, MTCH1, ADCY2, INHBA, LOC100507140, MT1M, LOC101927502, ZNF517, PDZD9, CD226, ZNRF2P1, LOC151760, RAD21-AS1, TEKT1, BAD, LOC101927354, SNRK, HIF1A, ZNF705G, SOST,
VEGFD, LOC101928222, RIIAD1, NOSTRIN, APCDD1L, SLC7A5, RABGGTB, ZNF800, CCR7, BTG4, C1orf162, TRAIP, TEX38, ZNF33B, FERMT2, LOC728114, FOXR1, TNFAIP6, NHP2, RIPPLY1, H1-9P, HDAC3, LOC101928012, LOC146795, EEA1,
CDCA7L

Decreased expression (237):
ABCD4, AFF3, AFG2A, AMOT, APOBEC4, ARHGEF12, ARMC10, ASPDH, ATR, ATXN8OS, B3GAT1, BAALC, BARX1, BBX, BLNK, BMPER, BOLA3-DT, CA2, CAND1, CASC11, CBY3, CCDC110, CCT7, CD1E, CDH10,
CDH3, CDYL, CHODL, CLEC2L, CMC2, CNFN, CNMD, COA8, COL9A3, CSDE1, CTXN1, CUTA, CUX2, CXCL14, CYCS, DAB1-AS1, DAOA-AS1, DDR1, DEAF1, DHH, DHRS12, DHX38, DIRC3, DMBX1, DNAI3,
DNAJC27-AS1, DNASE2B, DOK5, DPY19L4, DTX3, DUXAP10, DYNLRB2, EBF2, EFHD1, EGFL6, ELAVL3, ENAH, EPHX2, EPYC, ESRP1, EVC, EXD2, FAM221B, FAM3B, FANCB, FASTK, FCGR2A, FLJ12825, FOS, FOXQ1,
FSTL5, GAFA2, GAL3ST3, GAS2, GGCT, GLS2, GOLT1A, GPC3, GPR88, GRM8, GYPB, HCN4, HPGD, HSD3B2, IFI27, IFITM1, INTS4P1, IQCE, IQCF4P, IRF3, ITGAM, JAKMIP2-AS1, KANK4, KCNJ16, KCNS1,
KHDRBS1, KRT15, LCK, LGSN, LIN7A, LINC00421, LINC00471, LINC00473, LINC00639, LINC00869, LINC00963, LINC01088, LOC100129884, LOC100131043, LOC100132207, LOC100132741, LOC100287387, LOC100506083, LOC100506797, LOC100506834, LOC100506870, LOC101926915, LOC101927650, LOC101928943, LOC101929549,
LOC149703, LOC284294, LOC285300, LOC286191, LOC400541, LRRC37A2, LYG2, MAEL, MAP7, MARCHF8, MGARP, MGC20647, MGC27345, MGC2889, MGP, MIA, MLLT10, MMP13, MNX1-AS1, MORC2-AS1, MUC19, NEBL-AS1, NENF, NFE2, NFKBIE,
NOG, NOXA1, NPL, NPNT, NPW, NRBP1, NTS, NUDC, OLFM1, OLFM4, OR7E14P, OR7E87P, OTUB2, PCAT7, PCDH8, PCP4, PDE1A, PDE7B, PENK, PLA2G10, PLCL2, PLEKHA3, PLEKHA4, PLEKHA8, PLN,
PLXNA2, PPM1K, PRKRA, PRKRIP1, RACGAP1P1, RAN, RASSF5, RCC1L, RERG, RETREG1, RHOG, RNF213, RNFT1, RPS3A, RTCA, RXRG, RYR1, SEMA3E, SERPINI2, SETD2, SHE, SHISA3, SLC14A1, SLC17A6, SLC44A3-AS1,
SMIM22, SMR3B, SNHG9, SOCS2-AS1, SOD1, SOSTDC1, SPATA12, SPCS3, SPINK6, SPOCK1, SST, ST6GALNAC4, STARD5, STON1, SURF1, SYTL5, TEX2, TEX36, TMCO6, TMEM38A, TMEM50A, TNFRSF19, TOB2, TRAPPC6A, TRIM9,
TSHR, TSPAN1, TUBG1, TXK, WDR86, XKR4, YPEL4, ZDHHC17, ZNF384, ZNF385B, ZNF536, ZNF574
